Organism: Homo sapiens
Source: Harmonizome dataset Carcinogenome Chemical Perturbation Carcinogenicity Signatures
Set type: small molecule perturbation
Association: gene-small molecule perturbation associations by differential expression of gene following small molecule perturbation
Measurement: gene expression by L1000 assay

Increased expression (13):
ADGRE5 C2CD2 EPHB2 PRMT3 HAPSTR1 TXNL4B MCUR1 RIC8A TCEAL4 BZW2 SIRT3 ADGRE2 ZBTB35

Decreased expression (13):
- KRT14 (keratin 14)
- HAT1 (histone acetyltransferase 1)
- HACD3 (3-hydroxyacyl-CoA dehydratase 3)
- STUB1 (STIP1 homology and U-box containing protein 1)
- RALGDS (ral guanine nucleotide dissociation stimulator)
- CIAPIN1 (cytokine induced apoptosis inhibitor 1)
- CHMP4B (charged multivesicular body protein 4B)
- THAP11 (THAP domain containing 11)
- CLTB (clathrin light chain B)
- SORBS3 (sorbin and SH3 domain containing 3)
- S100A8 (S100 calcium binding protein A8)
- NSDHL (NAD(P) dependent 3-beta-hydroxysteroid dehydrogenase NSDHL)
- CBR3 (carbonyl reductase 3)

Set: CRCGN016_MCF10A.WT.HP_24H:H21
estriol 11.33 um perturbation at 24 h in MCF10A.WT.HP (Carcinogenome)
